AA-27-LG62_0.01uM
Homo sapiens, Harmonizome dataset NIBR DRUG-seq U2OS MoA Box Gene Expression Profiles

Dose=0.01uM, Raloxifene, ENG Expression Enhancers;ACVRL1 Expression Enhancers;Selective Estrogen Receptor Modulators (SERM) targeting ENG (Novartis, 5035)

Link: https://pubchem.ncbi.nlm.nih.gov/compound/5035
Set type: drug perturbation
Association: gene-drug perturbation associations by differential expression of gene following drug perturbation
Measurement: gene expression by RNA-seq

Increased expression (8):
- TUBB6 (tubulin beta 6 class V)
- SH3BGRL3 (SH3 domain binding glutamate rich protein like 3)
- ATF4 (activating transcription factor 4)
- YBX3 (Y-box binding protein 3)
- PPIF (peptidylprolyl isomerase F)
- LAYN (layilin)
- FOXD1 (forkhead box D1)
- TARDBP (TAR DNA binding protein)

Decreased expression (70):
- KRT17 (keratin 17)
- LAMTOR4 (late endosomal/lysosomal adaptor, MAPK and MTOR activator 4)
- RPL18 (ribosomal protein L18)
- RPS3 (ribosomal protein S3)
- RBP1 (retinol binding protein 1)
- RPS5 (ribosomal protein S5)
- C12orf57 (chromosome 12 open reading frame 57)
- ANAPC11 (anaphase promoting complex subunit 11)
- COX8A (cytochrome c oxidase subunit 8A)
- PHPT1 (phosphohistidine phosphatase 1)
- DHRS2 (dehydrogenase/reductase 2)
- VPS28 (VPS28 subunit of ESCRT-I)
- JPT1 (Jupiter microtubule associated homolog 1)
- UBB (ubiquitin B)
- RPS9 (ribosomal protein S9)
- PTRHD1 (peptidyl-tRNA hydrolase domain containing 1)
- LAGE3 (L antigen family member 3)
- MAGED1 (MAGE family member D1)
- PDXK (pyridoxal kinase)
- GSN (gelsolin)
- HSD17B10 (hydroxysteroid 17-beta dehydrogenase 10)
- LGALS1 (galectin 1)
- FAM50A (family with sequence similarity 50 member A)
- SF3B5 (splicing factor 3b subunit 5)
- A1BG (alpha-1-B glycoprotein)
- MYL6 (myosin light chain 6)
- CCT7 (chaperonin containing TCP1 subunit 7)
- FOXP1 (forkhead box P1)
- RPS28 (ribosomal protein S28)
- ATOX1 (antioxidant 1 copper chaperone)
- TNNI3 (troponin I3, cardiac type)
- UBE2C (ubiquitin conjugating enzyme E2 C)
- RPS16 (ribosomal protein S16)
- LSM7 (LSM7 homolog, U6 small nuclear RNA and mRNA degradation associated)
- MVP (major vault protein)
- NPC2 (NPC intracellular cholesterol transporter 2)
- TBCB (tubulin folding cofactor B)
- NDUFA11 (NADH:ubiquinone oxidoreductase subunit A11)
- TMSB4X (thymosin beta 4 X-linked)
- ROMO1 (reactive oxygen species modulator 1)
- RPS4X (ribosomal protein S4 X-linked)
- KRT75 (keratin 75)
- KDM5B (lysine demethylase 5B)
- CXCL14 (C-X-C motif chemokine ligand 14)
- CLTA (clathrin light chain A)
- NEDD8 (NEDD8 ubiquitin like modifier)
- CCDC167 (coiled-coil domain containing 167)
- TMEM9 (transmembrane protein 9)
- GSDMD (gasdermin D)
- UBXN1 (UBX domain protein 1)
- RRM2 (ribonucleotide reductase regulatory subunit M2)
- PPP4C (protein phosphatase 4 catalytic subunit)
- RPS15 (ribosomal protein S15)
- MRPL14 (mitochondrial ribosomal protein L14)
- RPS14 (ribosomal protein S14)
- NDUFS2 (NADH:ubiquinone oxidoreductase core subunit S2)
- HSPB1 (heat shock protein family B (small) member 1)
- SIVA1 (SIVA1 apoptosis inducing factor)
- CENPM (centromere protein M)
- RPL37A (ribosomal protein L37a)
- NTHL1 (nth like DNA glycosylase 1)
- ZNF90 (zinc finger protein 90)
- RPL18A (ribosomal protein L18a)
- C19orf81 (chromosome 19 open reading frame 81)
- AKR7A2 (aldo-keto reductase family 7 member A2)
- MAGED2 (MAGE family member D2)
- DTYMK (deoxythymidylate kinase)
- DDIT4 (DNA damage inducible transcript 4)
- COX5B (cytochrome c oxidase subunit 5B)
- PSMC3 (proteasome 26S subunit, ATPase 3)
